Organism: Homo sapiens
Source: CM4AI KOLF21J CRISPRi Gene Perturbation Atlas, Harmonizome

Up-regulated genes (273):
IFIT2, ZNF506, BTD, LSM11, SATB1, CPA2, MBD6, FBLN7, ZNF664, NTSR1, SOWAHB, CST7, AQP7, GPR78, RAP1GDS1, SERINC1, EFCC1, PGLYRP1, AKAP17A, ICAM2, SOSTDC1, HBA2, CYP2A6, LCA5, LGSN,
MEOX1, KRT78, SLC22A13, MFSD6L, SLC16A1, WNT5A, MS4A6A, SH3PXD2B, CX3CR1, GABRA4, ASAP3, TRIM60, PPP1R13L, ALPG, ELAPOR1, UBE2U, ADRB3, C11orf42, TBXA2R, GRAPL, VSX2, TCAP, FOXP3, DRC1, TWIST2,
ILDR2, AMTN, RHCE, TMEM39A, BCKDHB, ARR3, C1QL4, HEPHL1, CTAGE9, GOLGA8M, PDF, TEX12, TMEM135, OC90, TOP6BL, ALB, TARS1, ISX, OPN5, FOXD1, TBX5, SRSF12, ARHGAP39, FNDC7, PDCD2,
H3C3, GCGR, GATA4, SMC5, KLHL30, LHX5, TGM7, PTGDS, TNFSF13, DNAJC22, GJB3, HLA-DRB5, SLC15A2, CASKIN1, MIDN, COXFA4L2, CRACDL, SEMA4F, C4orf50, LORICRIN, GALNT5, SYTL4, DHRS13, OTOS, UTP11,
MAGIX, GOLGA6A, GOLGA6L7, GSC, ANKRD2, SLC6A18, MYMK, TPPP3, HRG, SST, CHRNB2, CDYL2, HP, TLL2, GC, TTC22, BTG4, GYPB, RIPOR2, TRPV3, DCAF4L1, RASSF6, CXCL13, FAM228A, SP5,
CIMIP2B, GDF9, TMIGD2, BARX2, RASL10A, GSTT4, TOP2A, ATP10B, NPIPB12, TMEM63B, SERTM2, NDP, CSF1R, SLC38A11, RFWD3, PLXNA2, ZSWIM5, HNRNPR, TMEM236, PRSS50, SLC6A20, FAM180A, FGF7, HCRTR2, CFAP276,
APBB1IP, DIRAS2, LAMB3, PAOX, MTHFD1, CFAP97D1, GJB6, SLC30A7, PAGE4, ITGB3, KLK3, ETV7, FCER1G, THOC1, AMER3, NR1D1, OLFML1, PDZD9, KCNV1, DNAAF1, ZNF441, SLC9A2, INIP, UNC93A, VWA3B,
SLC24A3, CHD6, EEF1AKMT2, CSTL1, PHACTR3, C15orf62, RNGTT, CFAP36, LPA, CHST6, SNPH, YY2, CHI3L2, EFCAB3, SYNPO, KCNJ5, FUCA2, WNT9B, CALHM1, LGI1, SP7, PTH1R, ELAPOR2, GH2, SOAT2,
MYL9, ADGRF5, CERKL, ASCL3, C1orf146, B3GNT3, KRT13, ANXA1, FIMP1, STAT4, TMEM176A, OR2A7, CCND2, ANO4, GPRASP2, XPO7, PTPN7, ZC3H12D, LRRC63, ACSBG2, OSGIN1, XKR3, PRR20G, CC2D2B, CXCL1,
CARD6, ASAP1, HNRNPA1L3, ATP8B2, SLC39A5, MROH5, SMIM45, RTF1, MYH1, TMEM238L, AMDHD1, NKX6-3, TAS2R1, EVPLL, RAB7B, APOLTP, LY6S, ALDH3B2, ADAM20, PSD2, MMP2, SPRR2A, STOX2, ARHGAP44, MAST4,
DGCR6, CBLN2, TMEM144, MUC6, SLC35F6, CFAP206, AADAT, SH2D1A, MMP20, CRHR1, PXT1, OR2T8, UCP1, PAX6, HECW1, FUNDC2, OR4D2, HES1, SMIM31, GRIFIN, ABTB1, STPG3, TNS2

Silenced gene: DENND4A
